Set: tretinoin-390
Species: Homo sapiens
Database: Harmonizome dataset CMAP Signatures of Differentially Expressed Genes for Small Molecules
Set type: small molecule perturbation
Association: gene-small molecule associations by differential expression of gene following small molecule perturbation
Measurement: gene expression by microarray

Increased expression (100):
ACOT9, ADD3, AMFR, ARHGAP12, ARRB1, ARRB2, ATOX1, BCL2A1, BIK, BTG2, CCL2, CCR1, CCR3, CD1D, CD38, CEBPB, CFP, CIITA, CKB, COQ3, CPT2, CSF1R, CSTPP1, DHRS3, DNAJB12,
DPF2, EHBP1L1, ELF4, ETV5, FBP1, FGR, FKBP8, FLOT1, GIPC1, GM2A, GOSR2, GPKOW, GPR15, HBEGF, HIF1AN, ICAM1, ID1, INPP5K, IRAG2, ITGA6, KIF21B, LILRA5, LILRB2, LINC00339, LTB4R,
LUZP1, MAPT, MARCKSL1, MDC1, MOB3B, MSH3, MYBPH, NCF1C, NCOA3, NINJ2, NNAT, NOTCH2, NOX1, NUMA1, PIGV, PIK3CG, PKN1, PLEKHO1, PLPPR2, PMAIP1, POR, PTCD1, PTN, PTPRA, RAB3D,
RBM19, RHOBTB3, RHOQ, SCD, SEL1L3, SEMA6B, SIPA1, SLA, SLC11A2, SLC12A4, SLC23A2, SLC2A5, SMAD3, SMOX, SNAP25, SYDE1, TBL2, TGM2, TGM5, TNFAIP2, TRABD, TTLL4, ZER1, ZMAT3, ZNF592

Decreased expression (100):
- EMILIN2 (elastin microfibril interfacer 2)
- NME3 (NME/NM23 nucleoside diphosphate kinase 3)
- TCEAL1 (transcription elongation factor A like 1)
- GNG4 (G protein subunit gamma 4)
- TULP4 (TUB like protein 4)
- IFIT3 (interferon induced protein with tetratricopeptide repeats 3)
- SLC7A5 (solute carrier family 7 member 5)
- BNC2 (basonuclin zinc finger protein 2)
- PLA2G7 (phospholipase A2 group VII)
- MGC12488
- NELL2 (neural EGFL like 2)
- IL19 (interleukin 19)
- METTL8 (methyltransferase 8, tRNA N3-cytidine)
- MAL (mal, T cell differentiation protein (MAL blood group))
- MYC (MYC proto-oncogene, bHLH transcription factor)
- MYBBP1A (MYB binding protein 1a)
- RLBP1 (retinaldehyde binding protein 1)
- PPRC1 (PPARG related coactivator 1)
- SPON2 (spondin 2)
- CPA3 (carboxypeptidase A3)
- SMAD5-AS1 (SMAD5 antisense RNA 1)
- DDR2 (discoidin domain receptor tyrosine kinase 2)
- RPL39L (ribosomal protein L39 like)
- NAT8 (N-acetyltransferase 8 (putative))
- SLC39A4 (solute carrier family 39 member 4)
- GPR21 (G protein-coupled receptor 21)
- AGO4 (argonaute RISC component 4)
- DRC9 (dynein regulatory complex subunit 9)
- STUM (stum, mechanosensory transduction mediator homolog)
- SUSD6 (sushi domain containing 6)
- FHL3 (four and a half LIM domains 3)
- CCL21 (C-C motif chemokine ligand 21)
- GABRA4 (gamma-aminobutyric acid type A receptor subunit alpha4)
- MRTO4 (MRT4 homolog, ribosome maturation factor)
- ZNRD2 (zinc ribbon domain containing 2)
- NXF3 (nuclear RNA export factor 3)
- GRB7 (growth factor receptor bound protein 7)
- TAS2R1 (taste 2 receptor member 1)
- HGSNAT (heparan-alpha-glucosaminide N-acetyltransferase)
- KIAA0509
- SLC34A2 (solute carrier family 34 member 2)
- ASAP1-IT1 (ASAP1 intronic transcript 1)
- PIGR (polymeric immunoglobulin receptor)
- GSTA4 (glutathione S-transferase alpha 4)
- NRSN2 (neurensin 2)
- EIF2B3 (eukaryotic translation initiation factor 2B subunit gamma)
- ACTG2 (actin gamma 2, smooth muscle)
- RAMP3 (receptor activity modifying protein 3)
- ANAPC2 (anaphase promoting complex subunit 2)
- KATNBL1 (katanin regulatory subunit B1 like 1)
- CD68 (CD68 molecule)
- IFNG (interferon gamma)
- CLEC2B (C-type lectin domain family 2 member B)
- GPN3 (GPN-loop GTPase 3)
- TMA16 (translation machinery associated 16 homolog)
- RPUSD2 (RNA pseudouridine synthase domain containing 2)
- PIEZO2 (piezo type mechanosensitive ion channel component 2)
- SUSD4 (sushi domain containing 4)
- HPGDS (hematopoietic prostaglandin D synthase)
- TSPO2 (translocator protein 2)
- KCNN2 (potassium calcium-activated channel subfamily N member 2)
- NR1D2 (nuclear receptor subfamily 1 group D member 2)
- SPEF1 (sperm flagellar and cilia associated 1)
- EPHX1 (epoxide hydrolase 1)
- UTP20 (UTP20 small subunit processome component)
- OR2B6 (olfactory receptor family 2 subfamily B member 6)
- RLIG1 (RNA 5'-phosphate and 3'-OH ligase 1)
- SLC68A1 (solute carrier family 68 member 1)
- CUBN (cubilin)
- SGK2 (serum/glucocorticoid regulated kinase 2)
- CD302 (CD302 molecule)
- SNORA21 (small nucleolar RNA, H/ACA box 21)
- SETMAR (SET and mariner transposase domain methyltransferase)
- KLF15 (KLF transcription factor 15)
- LPAR6 (lysophosphatidic acid receptor 6)
- STRA6 (signaling receptor and transporter of retinol STRA6)
- NCS1 (neuronal calcium sensor 1)
- SLC30A1 (solute carrier family 30 member 1)
- BAHCC1 (BAH domain and coiled-coil containing 1)
- PUS7 (pseudouridine synthase 7)
- ACTC1 (actin alpha cardiac muscle 1)
- RRP9 (ribosomal RNA processing 9, U3 small nucleolar RNA binding protein)
- KBTBD4 (kelch repeat and BTB domain containing 4)
- INHA (inhibin subunit alpha)
- ALOX15B (arachidonate 15-lipoxygenase type B)
- ESF1 (ESF1 nucleolar pre-rRNA processing protein)
- JADE3 (jade family PHD finger 3)
- FSTL4 (follistatin like 4)
- PYGM (glycogen phosphorylase, muscle associated)
- LYPLA2P1 (LYPLA2 pseudogene 1)
- NTHL1 (nth like DNA glycosylase 1)
- CCNA1 (cyclin A1)
- RASIP1 (Ras interacting protein 1)
- WDR46 (WD repeat domain 46)
- KIR3DS1 (killer cell immunoglobulin like receptor, three Ig domains and short cytoplasmic tail 1)
- MRTFB (myocardin related transcription factor B)
- KIR2DL3 (killer cell immunoglobulin like receptor, two Ig domains and long cytoplasmic tail 3)
- PUS7L (pseudouridine synthase 7 like)
- PRRX1 (paired related homeobox 1)
- RBP1 (retinol binding protein 1)
